# CPC009 HCC515 6H-BRD-K51302260-10.0

Organism: Homo sapiens
Source: Enrichr library LINCS L1000 Chem Pert
Set type: genes differentially expressed after treatment with a drug or compound
Resource: https://clue.io/

Up-regulated or higher (38):
- MBNL1 (muscleblind like splicing regulator 1)
- LYRM1 (LYR motif containing 1)
- SYNGR3 (synaptogyrin 3)
- DPM2 (dolichyl-phosphate mannosyltransferase subunit 2, regulatory)
- CGGBP1 (CGG triplet repeat binding protein 1)
- ATP5MG (ATP synthase membrane subunit g)
- C6orf62 (chromosome 6 open reading frame 62)
- DERA (deoxyribose-phosphate aldolase)
- SLC1A4 (solute carrier family 1 member 4)
- BCL6 (BCL6 transcription repressor)
- ATP2A3 (ATPase sarcoplasmic/endoplasmic reticulum Ca2+ transporting 3)
- BNC2 (basonuclin zinc finger protein 2)
- POLD4 (DNA polymerase delta 4, accessory subunit)
- ALDOB (aldolase, fructose-bisphosphate B)
- NR2F6 (nuclear receptor subfamily 2 group F member 6)
- PKP3 (plakophilin 3)
- ATG12 (autophagy related 12)
- APEH (acylaminoacyl-peptide hydrolase)
- PMPCA (peptidase, mitochondrial processing subunit alpha)
- HRC (histidine rich calcium binding protein)
- LINC00588 (long independently transcribed non-coding RNA 588)
- GOLPH3 (golgi phosphoprotein 3)
- ITGA2B (integrin subunit alpha 2b)
- ERGIC3 (ERGIC and golgi 3)
- ERAP1 (endoplasmic reticulum aminopeptidase 1)
- APOE (apolipoprotein E)
- BCL2L10 (BCL2 like 10)
- ASB4 (ankyrin repeat and SOCS box containing 4)
- CTRB2 (chymotrypsinogen B2)
- EPS8 (EGFR pathway substrate 8, signaling adaptor)
- ITGA6 (integrin subunit alpha 6)
- CFH (complement factor H)
- C2orf68 (chromosome 2 open reading frame 68)
- PTK2B (protein tyrosine kinase 2 beta)
- GAA (alpha glucosidase)
- CIB2 (calcium and integrin binding family member 2)
- SPR (sepiapterin reductase)
- TMEM258 (transmembrane protein 258)

Down-regulated or lower (37):
NOX4, PPP1R13L, CLEC7A, COL4A3, ITPR1, LHX1, NPAS1, IL22RA1, CAPN10, PIH1D1, CALU, HMOX1, EHBP1, ZNF132, NTS, TRPM3, KIAA0319L, MAGI1, KLHL26, TLK1, MEAK7, MFNG, YRDC, ID3, ADAM18,
PPIA, CTDP1, PRAMEF11, ADARB1, EIF5A, ADCK2, BTF3P11, ERBIN, ITGB5, ATP2B3, NRP1, IL12A
